Set: AC-95-NR38_0.1uM
Species: Homo sapiens
Database: Harmonizome dataset NIBR DRUG-seq U2OS MoA Box Gene Expression Profiles
Description: Dose=0.1uM (Novartis)
Set type: drug perturbation
Association: gene-drug perturbation associations by differential expression of gene following drug perturbation
Measurement: gene expression by RNA-seq

Increased expression (5):
- DISP3 (dispatched RND transporter family member 3)
- UBC (ubiquitin C)
- ATP5MF (ATP synthase membrane subunit f)
- PGP (phosphoglycolate phosphatase)
- PSMB3 (proteasome 20S subunit beta 3)

Decreased expression (8):
- PNMA1 (PNMA family member 1)
- NAPG (NSF attachment protein gamma)
- LZTS3 (leucine zipper tumor suppressor family member 3)
- RBM18 (RNA binding motif protein 18)
- GRB10 (growth factor receptor bound protein 10)
- STOM (stomatin)
- AVEN (apoptosis and caspase activation inhibitor)
- RHBDF2 (rhomboid 5 homolog 2)
